# LJP006 MDAMB231 24H-AZD-8055-3.33

Organism: Homo sapiens
Source: Enrichr library LINCS L1000 Chem Pert
Set type: genes differentially expressed after treatment with a drug or compound
Resource: https://clue.io/

Up-regulated or higher (48):
ABCC3 AHNAK2 AMDHD2 ANXA4 ARMCX6 ASS1 ATP9A CD55 CDKN1C CTSA DEPP1 EFNA1 FN1 FOXO4 GAA GNPDA1 HBP1 HS1BP3 ICAM1 IGBP1 IKBKE IL1B KLHL24 KRT19 LAMP2
LDLR LPCAT1 MARCKS MCOLN1 MDK MYC NEU1 PIK3IP1 PNRC1 PROS1 RALGDS RHOQ SLC16A6 SNAP25 SQSTM1 TFPI2 TGFBR2 TM4SF1 TPP1 VAT1 VWF WDR45 YPEL5

Down-regulated or lower (66):
AK4, ALG8, AMD1, ANP32E, AOC1, AREG, BLNK, CA2, CCNF, CDC25A, CDC6, CDK1, CDKN3, CEACAM1, CENPU, COL3A1, COL5A2, CYP1B1, DBF4, DDIT4, DNAJA3, DPT, DTL, EED, EZH2,
FABP1, FAS, FEN1, FGFR1, GBP1, GINS1, GINS2, GOLM1, HAT1, ICMT, JCHAIN, JPT1, KIF18B, LRRC17, LTF, MCM3, MCM4, MCM6, MYBL2, MYCBP, NUP88, NUSAP1, PCLAF, PCNA, PLBD1,
PNP, PRAME, PRC1, RBBP8, RFC3, RFC4, RNF138, RPL37A, RRM1, RRM2, SFRP1, TMPO, TUBG1, UBE2S, USP1, ZWINT
